Berbamine (dihydrochloride)_hTERT-HPNE
Homo sapiens, Harmonizome dataset Tahoe Therapeutics Tahoe 100M Perturbation Atlas

Berbamine (dihydrochloride) perturbation in hTERT-HPNE cell line (Tahoe Therapeutics)

Set type: drug perturbation
Association: gene-drug perturbation associations by differential expression of gene following drug perturbation
Measurement: gene expression by RNA-seq

Increased expression (100):
GBE1, TRIO, KCNMA1, HSP90B1, FAM13A, VIM, PLOD2, ERO1A, HSP90AB1, P4HA1, HSPA5, NAV2, BNIP3L, PDIA3, MYH9, MMP12, DST, ADM, SOD2, GOLGA4, ELL2, HELZ, ALCAM, REV3L, CALU,
FMNL2, ZNF292, B2M, PRELID2, ENO1, CALR, ETS1, NAMPT, ITGB1, RBMS3, HNRNPA2B1, HILPDA, ADAM9, NGLY1, MYOF, CANX, FNIP1, ITPR1, HIVEP2, PCBP2, NUP58, OGA, ASAP1, TTC3, YEATS2,
RBPJ, SLC2A3, NDRG1, PDIA6, SAMD4A, XPO1, ANXA5, TGFBI, FNDC3B, ZNF638, WSB1, MED13L, RPL3, ESYT2, TMEM165, UBR5, SPTBN1, HMGB2, SEL1L, LDHA, CENPF, TNS1, DYNC1H1, CRIM1, ATXN1,
UBA6, FGFR1, NEDD4L, STAT3, RNF150, MXI1, HDAC9, SPAG9, TAS2R14, INSIG1, NFE2L1, UGCG, MAGI2, NBAS, LRIG1, AFF4, KDM4C, KDM2A, PLEC, PFKFB4, PRKAR1A, SCD, RTN4, ABCA1, RNMT

Decreased expression (100):
- GAPDH (glyceraldehyde-3-phosphate dehydrogenase)
- INHBA (inhibin subunit beta A)
- HMGA2 (high mobility group AT-hook 2)
- NALF1 (NALCN channel auxiliary factor 1)
- EXT1 (exostosin glycosyltransferase 1)
- AKAP12 (A-kinase anchoring protein 12)
- PITPNC1 (phosphatidylinositol transfer protein cytoplasmic 1)
- MMP1 (matrix metallopeptidase 1)
- CD44 (CD44 molecule (IN blood group))
- PDE3A (phosphodiesterase 3A)
- MAP4K4 (mitogen-activated protein kinase kinase kinase kinase 4)
- ADGRB3 (adhesion G protein-coupled receptor B3)
- ADAMTS6 (ADAM metallopeptidase with thrombospondin type 1 motif 6)
- HLA-B (major histocompatibility complex, class I, B)
- COL1A1 (collagen type I alpha 1 chain)
- EMP1 (epithelial membrane protein 1)
- COL5A3 (collagen type V alpha 3 chain)
- MYO10 (myosin X)
- SERPINE1 (serpin family E member 1)
- SASH1 (SAM and SH3 domain containing 1)
- VCL (vinculin)
- NAV1 (neuron navigator 1)
- ADAMTS12 (ADAM metallopeptidase with thrombospondin type 1 motif 12)
- FRMD4A (FERM domain containing 4A)
- TMSB10 (thymosin beta 10)
- RFX8 (regulatory factor X8)
- TPT1 (tumor protein, translationally-controlled 1)
- EGFR (epidermal growth factor receptor)
- COL6A3 (collagen type VI alpha 3 chain)
- RAI14 (retinoic acid induced 14)
- ARHGAP24 (Rho GTPase activating protein 24)
- TFPI (tissue factor pathway inhibitor)
- ZEB1 (zinc finger E-box binding homeobox 1)
- LAMC1 (laminin subunit gamma 1)
- LIMS1 (LIM zinc finger domain containing 1)
- OSMR (oncostatin M receptor)
- CLMP (CXADR like cell adhesion molecule)
- FTL (ferritin light chain)
- CALD1 (caldesmon 1)
- PAPPA (pappalysin 1)
- COL6A2 (collagen type VI alpha 2 chain)
- MT2A (metallothionein 2A)
- WNT5A (Wnt family member 5A)
- KIAA1549L (KIAA1549 like)
- ACTG1 (actin gamma 1)
- PALM2AKAP2 (PALM2 and AKAP2 fusion)
- CAVIN1 (caveolae associated protein 1)
- SLC4A7 (solute carrier family 4 member 7)
- VMP1 (vacuole membrane protein 1)
- GLIS3 (GLIS family zinc finger 3)
- WNT2B (Wnt family member 2B)
- DIAPH2 (diaphanous related formin 2)
- SGIP1 (SH3GL interacting endocytic adaptor 1)
- STC1 (stanniocalcin 1)
- FNDC3A (fibronectin type III domain containing 3A)
- PRRX1 (paired related homeobox 1)
- ATP1B3 (ATPase Na+/K+ transporting subunit beta 3)
- NR3C1 (nuclear receptor subfamily 3 group C member 1)
- PRKG1 (protein kinase cGMP-dependent 1)
- STARD13 (StAR related lipid transfer domain containing 13)
- ATP13A3 (ATPase 13A3)
- H1-0 (H1.0 linker histone)
- PDE8A (phosphodiesterase 8A)
- CD59 (CD59 molecule (CD59 blood group))
- LOC112694756 (uncharaterized LOC112694756)
- EGR1 (early growth response 1)
- SPRED2 (sprouty related EVH1 domain containing 2)
- ARHGAP31 (Rho GTPase activating protein 31)
- FTH1 (ferritin heavy chain 1)
- PHLDA1 (pleckstrin homology like domain family A member 1)
- SLIT2 (slit guidance ligand 2)
- TIMP1 (TIMP metallopeptidase inhibitor 1)
- SAMD3 (sterile alpha motif domain containing 3)
- OXR1 (oxidation resistance 1)
- DNER (delta/notch like EGF repeat containing)
- SPRY4 (sprouty RTK signaling antagonist 4)
- SPRED1 (sprouty related EVH1 domain containing 1)
- COL4A2 (collagen type IV alpha 2 chain)
- MAP1B (microtubule associated protein 1B)
- CCND1 (cyclin D1)
- TSHZ3 (teashirt zinc finger homeobox 3)
- ATP2B1 (ATPase plasma membrane Ca2+ transporting 1)
- STXBP5 (syntaxin binding protein 5)
- TM4SF1 (transmembrane 4 L six family member 1)
- SEPTIN11 (septin 11)
- PRRC2C (proline rich coiled-coil 2C)
- RPL35A (ribosomal protein L35a)
- CALM1 (calmodulin 1)
- GREM1 (gremlin 1, DAN family BMP antagonist)
- ARHGAP22 (Rho GTPase activating protein 22)
- PHC2 (polyhomeotic homolog 2)
- CAV1 (caveolin 1)
- ANKRD28 (ankyrin repeat domain 28)
- AKAP13 (A-kinase anchoring protein 13)
- PALLD (palladin, cytoskeletal associated protein)
- TPM4 (tropomyosin 4)
- PDLIM5 (PDZ and LIM domain 5)
- CCDC102B (coiled-coil domain containing 102B)
- DCBLD2 (discoidin, CUB and LCCL domain containing 2)
- PRDM1 (PR/SET domain 1)
